Organism: Homo sapiens
Source: Enrichr library LINCS L1000 Chem Pert
Set type: genes differentially expressed after treatment with a drug or compound
Resource: https://clue.io/

Up-regulated or higher (118):
ABCC4, ABCC6, ABR, ACO2, ADCYAP1, ADRA2C, AKAP8L, AKAP9, ALPG, AMACR, ANXA2P1, ANXA2P2, APOC4, ARID5B, ASGR2, ATP2B4, ATP6V0A2, ATXN10, BRCA2, BSPRY, C2orf72, CACTIN, CAPN10, CAPRIN1, CASKIN2,
CCKAR, CCL25, CCND2, CCZ1, CDHR1, CEP104, CFH, CLASP2, CLCN4, CLIP1, CLN3, CLU, COL9A2, COPS7A, COPZ2, CRB1, CRBN, CSTF1, DCTD, DECR2, DENND1C, DENR, DICER1, DPM2, DTL,
EDA, EFR3B, EI24, EID1, ENSA, EPM2A, ERLIN1, FOXC2, FRS2, FUT1, G6PC2, GOLGA1, GRK6, H2BC4, HAUS5, HDAC2, HDGFL3, HNF4A, HNF4G, HSP90B1, HSPH1, IGFALS, IGHM, IL17RC, INVS,
IRS4, KAT8, KIF18B, KIF5C, LOXL1, MAN2B1, MELK, MIA2, MTHFD2, MYL9, NR2F6, NREP, NUDT7, ODR4, P4HA2, PDS5A, PHGDH, PKP3, PLP2, PMPCA, PNLIPRP2, PTK2B, RAD50, REG1CP, RETREG2,
RFC2, RITA1, RNF34, SMC1A, SPACA9, ST3GAL6, STAMBP, SYNGR3, TBC1D1, TBC1D9B, TNK2, ZNF586, ZSCAN5A, ZSWIM1, ZWILCH, ZWINT, ZXDB, ZXDC

Down-regulated or lower (67):
ABHD2 ADRB3 AGFG2 ANK2 ASAP3 ASF1B ASMT ATXN2 B4GALT1 BBS10 CACYBP CAD CAMK2A CCHCR1 CD209 CD7 COBLL1 DBH DBI DDR1 DDX6 DICER1 DPP6 DSP EFCAB14
EHD1 ELK4 EMP1 FHL1 FIRRM FKBP4 GABRE GART GBE1 GFRA2 HINT1 HLA-DRA HTR3A LPGAT1 MRPL19 MTMR1 NET1 NIPSNAP2 NRAS OXA1L POLR1HASP PPP1R17 RGS10 RIGI STMN1
TCEA2 TIMM9 URI1 WNT6 XBP1 ZNF839 ZNF84 ZNF93 ZNHIT1 ZNRF4 ZP2 ZPBP ZRSR2 ZSCAN12 ZSCAN16 ZYX ZZEF1

Set: CPC006 U937 6H-BRD-K68548958-20.0
